NDUFAF3
Homo sapiens, CM4AI KOLF21J CRISPRi Gene Perturbation Atlas, Harmonizome

Up-regulated genes (251):
TMPRSS11F, IFITM5, PAX7, EGR2, TBC1D28, BTNL2, KHDC1L, SPINT3, CES3, ALOXE3, PRDM16, SUN3, MYL4, RSPO1, PITX1, TMEM132C, IRX1, EDN3, OOSP1, RAB40AL, C11orf16, ANKRD55, GDPD4, CRH, CA7,
OR52P1, TPPP, RBM20, ATP11B, TNFSF13, ZC3H8, PRB4, THOC3, SPAG8, GAPDHS, NSG2, CCBE1, TMEM101, TRIM55, NPIPA9, KRT77, ST6GALNAC1, TIGD3, MS4A12, FAM186B, CARD14, TRPM8, DLK1, ENKD1, ANXA1,
NR1I2, PSME1, TMEM150C, R3HDML, SIGLEC7, C5AR2, DHRS12, FGF13, CNTFR, PKDREJ, C1QL3, EMP1, MB, TRIM77, LRTM2, ABHD14A, PCDHA1, IL36G, PGBDF, MS4A13, ESPNL, PRR23A, ETFBKMT, AGAP4, KRT13,
FOXG1, RGS9BP, NIPA2, COL17A1, TESK1, IL1R2, IRX5, CCDC170, RXRG, NPPC, KLRC1, MS4A15, OR4M2, TBPL2, POTEC, HLA-DPA1, GPR87, AHSG, SCGN, GH2, CCR6, AKR1C2, EQTN, CCDC121, PIK3C2A,
CLDN5, TLDC2, ZBTB33, RB1, SPMIP10, TMEM204, GSTA1, TACR2, ACTL7A, KLK7, TMEM86A, GPR151, PASK, XPO1, OR1C1, PTPRG, NEUROD4, POU2F3, NT5DC2, EIF2AK2, STING1, SMTNL2, XKRX, PROZ, CLCN1,
IGFL2, KCNA1, PCP4L1, C16orf78, ANKRD34A, GABRR3, CARNS1, LAMB4, P2RY8, TAF1, PRAP1, MYL10, ACY3, SLC39A4, OR10AG1, BTBD16, EVI2A, SYT15, MAP4K3, MGLL, SMPD3, KCNH1, PLAAT2, FBXO30, SLC22A16,
ZPLD1, TDRD6, STOML3, CC2D2B, TEX35, OTUD7B, C11orf97, TBC1D10C, AKNA, OPN1SW, FZD1, ASPA, PCDHGB5, EMC2, ZNF69, MAP2, TDRD9, MOS, PRDM12, ACSS1, CCNT1, GARIN6, ADAMTSL2, CCDC190, SRL,
SMIM47, GOLGA8K, FBXO47, USH1G, GSTT4, F2, ASTL, ALX4, KASH5, KRTAP8-1, PKN2, ABR, SYNPO2, DKK2, KNG1, TMEM151A, HNF1B, RSPH4A, DSG1, SIX6, NFU1, GDPD3, OAZ3, TPTE2, KIAA1210,
FNDC1, TMEM191B, CLDN34, HMX3, DNAH8, MYLK4, TMEM40, NPAS4, PITX3, FGF8, MRPL34, CCNA1, FAM246C, SEZ6L, MYO1G, XPNPEP2, NPIPB5, MYZAP, RSPH14, CPA4, GALR2, YES1, CHTF18, MST1, ZG16,
ELOA2, TMPRSS5, FAM3D, FRG2C, ZNF441, FLI1, CYP2J2, GLB1L, PCMTD1, VPS4A, RIC1, H1-6, C10orf120, PTH1R, OR9A4, SIM2, HSPA6, SLC25A34, CCN6, REC114, SHBG, RTP4, FIBIN, THAP5, YPEL4,
RABEPK
